GRIK2
Homo sapiens, Enrichr library LINCS L1000 CRISPR KO Consensus Sigs

Set type: genes differentially expressed after knockdown, knockout, mutation or overexpression of the named gene
Resource: https://maayanlab.cloud/sigcom-lincs/#/Download

Up-regulated or higher (244):
RNASE1, CREB3L1, DNAJA3, DGKZ, PNKP, CAMK2B, GBP2, LMO2, FKBP11, CEBPB, SELENOP, TBC1D4, DUT, CLDN10, SERPINB4, MCUB, TIMM13, COMP, PRR7, CXCL14, BSCL2, MYL6B, MX2, JUNB, XAF1,
MSRA, RPL36, RAMP1, PPP1R14B, SERF2, SPON2, COQ8A, LGALS8, GSTT1, MKNK1, C3, GPR88, UBE2L6, CIAO3, GMDS, HSPA4L, SPRR1B, TFF2, IFI6, SYT1, SNTB1, TMEM176A, F13A1, ASPN, KLF2,
FPGS, S100A4, CLPTM1, LOXL1, SRPX2, ZNF281, LCK, REXO2, S100A9, EGR1, CDCP1, MCM5, ELOB, GOLT1B, SPINK1, SUV39H1, GABRB1, CHN2, TPBG, KBTBD11, ALDH1A3, MSRB1, TMEM87A, IFRD2, F12,
SERPINB5, MME, CASP4, PSMB8, APOL1, ARHGAP32, CAPN6, ETNK1, MX1, SFN, HLA-F, ELP5, ETNPPL, SERPINF1, RTP4, PDHX, CFTR, RNF128, DPYD, MS4A6A, MAPK6, TLE5, POU2AF1, RAD23B, NOSIP,
LSM5, SOD2, NPY, ANXA5, CHRNA1, SEL1L3, GADD45B, IFI44L, CORO1B, PLOD2, ZNF22, KLF6, SPRY2, GLUL, VCAM1, ME3, THBS2, PPL, PDLIM4, S100A8, POSTN, SF3A2, MYBPC1, VSNL1, DCHS1,
CAMKK2, EFR3A, FKBP2, CCP110, MOXD1, USP18, TSPAN8, RAPGEF5, MCTP1, ABHD3, ADAMTS5, DKK1, ISG20, LGALS4, TFF1, CCDC86, CD55, ACSL5, NUSAP1, KRT6B, LTF, DRAM1, IMPA2, ARPP21, HEBP2,
TAP1, MFAP5, DKK4, HSPB1, PMM2, SLC1A3, AMACR, MAEA, SERPINB9, TESC, PENK, CRAT, TMEM176B, COXFA4L2, PLSCR4, RRAGD, CXCL8, TMEM158, IL32, NNMT, RUNX1, LYZ, NUPR1, DSG3, TNFRSF11B,
CXCL10, RAD23A, ATP5F1D, APOD, TUBA4A, CD163, ADAP1, CLEC2B, ISG15, LAP3, TENM1, TSPO, ANXA10, ATP6V0E2, PKP1, ALDH1L1, DAXX, FADS3, PRDX2, SPOCK1, COL5A2, CDKN2A, MEOX2, GATM, PSMB9,
COMT, IFIT3, ARPP19, KRT6A, ACADVL, AGT, BST2, XPOT, HLA-G, GAREM1, PTX3, HLA-B, HOXC6, SCG2, TPD52L1, LEF1, YBX3, CCL20, SLC2A5, IDO1, IKBKE, DDAH1, ATP8A1, RGS4, ANGPTL4,
BEX1, SLC75A1, TCN1, FLOT1, MXRA5, KRT10, CHI3L1, IL15RA, C1R, IGFBP2, TAC1, LRIG1, SPAG4, ASPA, HP, PLSCR1, TFF3, TNFAIP6, HNMT

Down-regulated or lower (249):
ABCG2 ACAT2 ACP5 ADARB1 ADD3 ADK AKAP12 AKR1B1 ALDH5A1 AMZ2 AOC3 AQP1 ARG2 ARHGEF7 ARL3 ARNT2 ATIC ATP6V0D1 ATP7A ATP8B1 ATRN AVPI1 BAMBI BCAS3 BCHE
BEX4 BRD7 CA4 CALCRL CALD1 CASP10 CAV1 CCNF CDC42 CDC42SE1 CDH1 CDS2 CEACAM6 CEBPA CELSR1 CELSR2 CETN2 CHP1 CHRDL1 CKB CLC CLCA1 CLDN3 COL4A5 COL4A6
CORO1C CPB1 CREB3L2 CROT CSGALNACT1 CSTA CYBRD1 CYP4B1 DCT DHCR24 DHDDS DHRS11 DKK3 DMTF1 DUSP5 DYNLT1 EDNRA EFHD1 EIF1AY EIF5A EPCAM FABP1 FAM171A1 FAM234B FBXO21
FCGBP FERMT2 FGFR2 FIS1 FLRT3 FN1 FOXC1 FTO GATAD1 GDI2 GINS1 GJA1 GNG11 GPR17 GPRC5A GPX3 GRB7 GSTM3 GTPBP8 HACD1 HEBP1 HLA-DQA1 HLTF HSD11B2 ID1
ID3 ID4 IGSF3 INAVA ITGB3 ITM2C JADE3 JAG1 JCHAIN KAZN KCNG1 KCNJ16 KDM5D KPNA3 KYNU LAMB1 LANCL1 LAPTM4B LBH LDOC1 LEPROTL1 LGALS2 LXN LYPD1 MAN1C1
MAP1B MAP4K4 MATN2 MCAM MEF2C MICAL2 MID1 MS4A12 MSMB MUC16 MXI1 MYH10 MYOF NDNF NDUFA10 NEFH NGRN NID2 NPIPB3 NQO1 NR4A2 NRP1 NTRK2 NVL NXN
OGA OPN3 OSBPL11 PANK2 PBX1 PCLO PCNA PCYOX1 PDCD4 PDE4D PDE9A PEG10 PER3 PEX1 PFKFB3 PHLPP2 PIK3CD PIP PNMA1 PNMA8A POGK POGLUT2 PON2 PPP1R13B PTGER2
PTP4A1 RAD54B RAMP3 RAP2A RASSF2 RBP4 RFC5 RGS1 RHOF RIN2 RIOX2 RNF144A RPS4Y1 RPS6KA5 SCARA3 SCGB1A1 SCGB1D2 SCNN1A SCUBE2 SEMA5A SEMA6A SERINC5 SETD6 SF3B3 SGCE
SIK1 SIRT3 SLC16A4 SLC16A6 SLC23A2 SLC25A13 SLC26A2 SLC26A3 SLC2A3 SLC5A6 SLPI SMYD3 SORT1 SOX17 SPARC SPOCK2 SRC SRPX SRSF6 STK10 SYNPO TARBP1 TARDBP TBC1D9 TBX2
TBX3 TCTN3 TEAD1 TENT5C TFPI2 THBD TKTL1 TM4SF1 TNS1 TSPAN7 VIM WDR26 WFDC1 WNT5A WT1 XPNPEP1 YWHAZ ZFP36L1 ZFP36L2 ZG16 ZNF217 ZNF331 ZNF532 ZSCAN18
